PDXP
Homo sapiens, Harmonizome dataset LINCS L1000 CMAP CRISPR Knockout Consensus Signatures

pyridoxal (pyridoxine, vitamin B6) phosphatase. Pyridoxal 5-prime-phosphate (PLP) is the active form of vitamin B6 that acts as a coenzyme in maintaining biochemical homeostasis. The preferred degradation route from PLP to 4-pyridoxic acid involves the dephosphorylation of PLP by PDXP (Jang et al., 2003 [PubMed 14522954]).[supplied by OMIM, Mar 2008] (NCBI Entrez Gene Database, 57026)

Link: https://ncbi.nlm.nih.gov/gene/57026
Set type: gene perturbation
Association: gene-gene associations by differential expression of gene A following perturbation of gene B
Measurement: gene expression by L1000 assay

Increased expression (250):
TXNDC9, GCH1, CDS1, CHI3L1, NCK1, DCK, WT1, SPTSSA, HACD3, FZD6, MAD2L1, LYZ, ALB, C2CD5, KIF14, HPRT1, SIRT3, LY96, S100A2, IL32, CITED2, GLS, RAD23B, SPRR1B, DHCR24,
RUFY3, SDC2, SGPP1, F13A1, PLOD2, PHACTR2, ACSL3, IKBKE, GCA, PCLAF, GATM, HOXC6, NNT, CCL19, CPVL, CREB1, SPRR2B, SPIN1, RPRD1A, CD164, TRIB3, BEX3, KRT6A, DPYD, PBK,
STEAP3, ABHD3, CCNA2, MPZL2, SLC31A2, SPRR1A, KRT23, SERPINB3, ATAD2, KRT17, CCNE2, SCARB2, KCTD9, TCEAL9, GGH, EXOC5, B3GNT2, DENND1B, HACD1, ASF1A, TAGLN, TTK, SOCS5, ZBTB18, ATP11B,
COMP, UCHL5, UBE3C, CGRRF1, EIF4G1, EML4, PSPH, ZMYND11, MLLT10, AFP, IPO5, POLE2, CHI3L2, CP, TMEM14A, SELENOP, NDFIP1, ATP6V1B2, TMEM126B, CCL8, SERPINE2, MED21, AKAP7, ACAT2, RMI1,
MSH2, CADM1, SRSF1, TASOR2, CNOT7, SCAMP1, NAT1, BMAL2, SPTAN1, MS4A1, HP, ATP1A1, C1D, MRPS30, CKS2, NRAS, GTPBP8, IMPA2, ZDHHC13, LRP12, DKK1, UBE2V2, RCN2, AKR1C1, ADORA2B,
SPDL1, CEP55, SLC39A6, TFDP1, SFRP4, CEP76, F5, MARCKS, RAB4A, ATP13A3, BICD2, MRPL42, INSIG1, NTAQ1, AHSG, NFE2L2, FRS2, PDGFC, COMMD8, ECT2, STAM, PAQR3, MED17, DCPH1, KRCC1,
MMP9, FASTKD3, TSPO, ANXA3, TVP23B, SMC2, TIMM9, SNTB1, CALML5, UBP1, ZBTB1, RAB32, RDH11, SUB1, PRNP, DLG1, SDHB, LAMP2, GMCL1, TMEM165, GFPT1, ANKRD10, C1GALT1C1, PDCD10, PAXIP1,
LRRC40, ARMC1, APOB, SLC7A8, MBIP, UGDH, RAD51AP1, TMX1, USP32P2, PAWR, TMEM267, KDM3A, SHTN1, TMEM70, SNX7, TSPAN6, TGFA, PEX3, SGMS1, CLIC3, USP1, PDSS1, EIF1AX, CCL14, EHHADH,
CAPN7, C1S, MB, TMEM45A, SERPINB7, AKR1C2, GOLGA8A, LMAN1, DSG3, ANPEP, TM2D1, HNMT, KRAS, FBXO3, NIBAN1, FMR1, SRD5A1, GAS1, ITPR1, VPS28, METTL18, TRIM14, ACADM, CREBZF, ABCB6,
GALNT3, TMOD3, NDC1, REEP5, ATG5, PCNA, SMIM8, GNA14, SQLE, ENPP1, CCL18, GPATCH8, MCM4, SLC26A2, S100A9, USP13, SNAPC1, BTBD3, CSTA, ALDH3B2, GOLM1, CORO2A, DUT, SPAG1, KRT14

Decreased expression (250):
EIF5A, ADIRF, CSRP2, RGCC, MID1, ATF3, GNAS, KRT19, NEBL, TFPI2, TCIM, GNG11, PCK1, ADAMTS1, TFF1, SCGB1D2, SERPINB6, HEY1, JCHAIN, PRAME, APOD, OLFM4, EMX2, FKBP11, REG1A,
SPON1, ATF4, RPS4Y1, NPIPB3, ABCA8, COG7, CXCL14, RAMP1, SORBS1, SCGB2A2, PFKFB3, CCND2, ACKR3, NXN, PLAAT3, RGS5, GJA1, ZSCAN18, CD93, MDK, ADH1B, NRCAM, MMP7, WLS, IGFBP5,
PROM1, IFI6, PITPNC1, LGALS1, PRUNE2, ATP1A2, CHST15, HMGA1, MME, ANGPT2, AQP1, SEMA6A, APOLD1, IVNS1ABP, SSPN, DDAH2, ENPEP, MUC2, SCUBE2, SRPX, MMP10, GPM6B, LCP1, CST1, NES,
UCHL1, CASP10, ADGRL4, PUF60, CYBA, ASRGL1, CHAC1, EDNRA, MLPH, SOX17, UTP14A, VWF, CAMK2N1, ADGRF5, SEMA5A, EIF3G, PIN1, MMP3, ID3, CDH1, CDH5, PAMR1, PDGFRA, MSX1, GALC,
DHDDS, TUBA1A, SRGN, PALMD, C14orf132, GSDMB, TRAF5, HLA-DQA1, SCGB2A1, NELFE, ADAMTS5, EDN3, DIPK1A, SMAD3, GPX1, NOP53, GIMAP6, THBS1, MAPKAPK2, CAV1, GREM1, ITM2C, CHMP2A, JUP, ZFP36L2,
FABP6, TPPP3, AGR2, KDR, IGF1, IFI27, NDN, PGF, MGLL, TACC1, OLFML3, LAMB1, LDB2, BIRC2, CD36, ABCF1, VWA5A, DEFA5, REG3A, TNFRSF21, SST, FLT1, AOC3, VCL, VAMP3,
MAL, DACH1, SPINK4, PBLD, PLA2G2A, REG1B, HILPDA, DEPP1, OGN, PDGFD, GRIA2, PBX1, CXCL5, EFNB2, COLEC12, DHRS3, MBOAT7, EIF2B2, FERMT2, SH3BP4, OSR2, MAN1C1, ALDH6A1, SLC75A1, COL21A1,
NEDD9, PSIP1, PSAP, MACF1, EGR1, PDK4, TRIM8, POLR2J, STX18, C1orf54, TRIB2, HNRNPL, GBP2, UBE2L6, TUBB2A, INSM1, ADIPOQ, TGFBR3, HEPH, ALDH1A2, FABP5, TRPA1, ARPC4, VPREB1, CLDN5,
TFF3, CHRDL1, LPAR1, SPRED2, FN1, DDX42, ICAM2, TCIRG1, SLC12A2, TNFRSF1B, TFPI, TGFBI, CNN1, AXL, PSMD4, SEMA3F, LMO2, IRS2, VPS37B, MVP, PABPC4, CUTA, ASS1, PLIN2, FAM117A,
SNCA, PLP2, HSD11B2, TGM2, GJA4, FABP4, TAL1, APOL2, EZR, MSMB, ECM1, ATP6V1F, KCNN3, EIF2S3, ANGPTL2, DUSP6, DERA, FOXF1, CDC42SE1, PPP1R11, FRZB, ATP5F1E, EIF3I, E2F2, XPNPEP1
